Organism: Homo sapiens
Source: Harmonizome dataset LINCS L1000 CMAP CRISPR Knockout Consensus Signatures
Set type: gene perturbation
Association: gene-gene associations by differential expression of gene A following perturbation of gene B
Measurement: gene expression by L1000 assay

Increased expression (248):
SYNGR3, HS2ST1, KRT14, GNAS, TXLNA, TPSAB1, DEGS1, PDGFC, SCG5, INHBA, LEF1, MARCKSL1, ACSL1, WDR7, APOD, KLK11, STXBP2, HSPA1A, MMP7, TM9SF3, IRS2, DNAJC12, SCNN1A, SERPINI1, CFB,
SIDT2, HMOX1, MT1X, LBH, BASP1, IRF7, NCALD, FTH1, PLD3, MAGEA3, JCHAIN, PRSS8, DNAJB2, CRISPLD2, PIEZO1, SLC20A1, PRKCZ, ISG15, SLC39A8, ACSL3, PICALM, COL11A1, SCGB2A2, POU2AF1, RCAN1,
AMDHD2, KRAS, RTN3, CHKB, PROM1, LYPD1, CLDN3, AMIGO2, MMP11, GNA11, GREM1, NEU1, ACSM3, SERPINA1, SLC7A8, ABAT, SCUBE2, TYMS, H2BC12, VTCN1, ELF4, PTK2, MAZ, TUFT1, ZDHHC11,
MMP1, PPP3CA, TAX1BP3, GOLIM4, PIP, SERPINB2, PARP12, CA12, OXTR, DENND5A, C5AR1, KIF5B, TNS3, TFPI2, DYNLL1, ENC1, HTRA1, ADCY1, HIP1R, CYFIP2, MAD1L1, PLXNC1, TGFA, PRSS21, KRT7,
PRAME, UCP2, PAEP, OSBPL8, PXDC1, RNF19B, TMPRSS4, KLF10, JUP, PLEKHB1, SLC38A1, STK26, CEL, ASNS, AGRN, GDF15, MXRA7, COL5A2, DNAJC6, PEG10, BSCL2, ABCC4, NCOR2, DUSP7, TAP1,
SLC24A3, GARS1, LAMP1, FOLR1, QPCT, LIMK2, MSLN, MGLL, WWC1, MED13L, AACS, JMJD6, GRINA, CCL5, AGO3, AQP3, MAGED1, PGAP6, ECM1, NSMF, CTBS, KLHDC10, ABCA7, ESF1, COBL,
ALOX5, CAPN1, CST1, KRT17, CDKN1A, MPRIP, ATG2A, COL16A1, LRFN4, CD70, SNX10, LRRC15, COL9A2, FARP1, NMU, SLC16A6, SLC43A3, INPPL1, VCAN, SPATA20, PDZK1IP1, PRKCI, DGS2, TBC1D8, PDE10A,
SCN3A, KIF13B, RAPGEF2, CADM1, TIPARP, SC5D, ATP2A3, MICAL1, COL6A2, NVL, ASAH1, HMGCS1, NPY1R, QPRT, DDAH1, OPLAH, THY1, COCH, TM7SF2, NXN, PDPK1, SOCS1, MOK, LIMS1, RBBP8,
RBM47, TRPM4, PLAAT3, DEFB1, SMAD7, NKX3-1, RRS1, NPC1, ALCAM, PGGHG, PNMA8A, AMOTL2, ASPN, PLEKHB2, STAT1, CDK2AP1, AAMDC, ABHD2, FKBP11, CTSK, FASN, CIT, RPS6KC1, YBX3, WT1,
DBN1, MXRA5, ATP5F1E, TM4SF1, RANBP6, MLPH, SPINT1, TCN1, MMP16, KEAP1, ACAT2, KLHL21, NDRG3, GAREM1, ZSWIM8, AKAP8L, FXR2, TJP2, NARS1, KRT16, OSBPL2, MICAL2, SLC3A2

Decreased expression (250):
ZDHHC6, BMP4, CHEK2, ADH1B, C7, AKR1B10, FIS1, MGP, TGFBR2, ABCG2, DHRS3, DNMT3A, SRSF1, GPC3, ENPP2, OPHN1, DKK1, NES, HPGD, CA9, ABLIM1, ATP1A2, SPRR3, MYBPC1, IKBKE,
OLFM1, EFEMP1, PLA2G2A, SNCAIP, OGN, KRT13, CAV1, FXYD1, MATN2, AOX1, HILPDA, SCD5, HBB, FXYD6, LITAF, ACOX2, GATM, SERPINB9, NRN1, FHL1, CLU, TAGLN2, ABCA8, ACKR3, MTUS1,
NTS, CRABP1, PDE4B, CYP3A5, F2RL1, MMP12, LGALS4, CHGB, PLP1, COMMD10, NQO2, BTNL8, JAM2, ATG5, ERAP2, DAZAP2, ADIRF, FBLN5, LYVE1, RPL10, FMO2, DZIP1, PGAM1, CASP1, NANOG,
BCL11A, EIF2S3, DKK2, AP1S1, ANXA10, EREG, MFAP4, LGALS13, SRGN, DEPP1, RBMS3, MPO, RAD54B, HACD3, RPL35, SMARCA1, TRMT2B, LTBP2, GALNT12, STOM, CES1, OXA1L, DCUN1D4, DDR2, CARMIL1,
TIMM22, CAPZB, OLFM4, ITM2A, HSPB6, UGT2B28, CTSS, SFRP1, CALCRL, EXOC5, INSM1, RAB23, PTGIS, NUDT9, PTGER4, FZD6, FBN1, CALD1, GNA13, MAT2B, MAB21L2, TNC, EML4, TMEM230, RBM39,
ADAM28, NFASC, MPZ, PSAT1, GPX2, CASQ2, SLIT2, MKNK1, RBBP4, EIF3K, MYOZ2, PPP1R3C, SEPHS1, IGFBP6, TPM2, ADAT1, STAT3, TCF21, ASS1, CDC42, PRDX2, LYZ, PRPH, CLCA4, BMX,
DMD, ALDH1A2, TTN, ACP1, ETS1, CFI, TIA1, HNMT, PTPRZ1, NPM1, SDC2, STAC, CXCL12, FCGBP, SERPINB1, GATC, CHI3L1, SSPN, ARHGDIB, CA14, LRRN3, NMB, CDCA3, FBL, EIF5,
SPARCL1, RGS5, CYP17A1, PSMC3, ARPC5, PTGDS, ID2, MYH11, PLSCR4, KCTD20, RHOA, IGFBP2, WWTR1, GUCY2C, TRAM1, PRRX1, RPS14P3, ORM1, ADGRE1, MYOT, ALPL, CDC6, KRT81, S100A9, ATAD2,
CD69, MDFIC, CD48, SET, PAPSS2, RNFT1, IL33, RPL26, PDAP1, LTA4H, KRT20, APOC2, RAD51AP1, SPTBN1, YIPF5, GLCE, FGF7, PRELP, PAMR1, SPRY2, CCNA2, STON1, SERPIND1, AURKB, FGF2,
SSR2, UQCRC2, SELENOW, PGK1, ACTB, TMEM38B, PRKD3, CUBN, C14orf132, SRSF5, ADORA2B, ANG, SERPINA3, SELENOT, OSMR, TACC1, COL21A1, DDOST, FABP7, C19orf53, CLDND1, ZHX2, RARRES1, PIAS1, CYP2C18

Set: LNPEP
leucyl/cystinyl aminopeptidase. This gene encodes a zinc-dependent aminopeptidase that cleaves vasopressin, oxytocin, lys-bradykinin, met-enkephalin, dynorphin A and other peptide hormones. The protein can be secreted in maternal serum, reside in intracellular vesicles with the insulin-responsive glucose transporter GLUT4, or form a type II integral membrane glycoprotein. The protein catalyzes the final step in the conversion of angiotensinogen to angiotensin IV (AT4) and is also a receptor for AT4. Alternative splicing results in multiple transcript variants encoding different isoforms. [provided by RefSeq, Jul 2008] (NCBI Entrez Gene Database, 4012)
Link: https://ncbi.nlm.nih.gov/gene/4012
